CPC006 HT29 6H-niclosamide-10.0
Homo sapiens, Enrichr library LINCS L1000 Chem Pert

Set type: genes differentially expressed after treatment with a drug or compound
Resource: https://clue.io/

Up-regulated or higher (33):
ACO2 ADCY2 ADH5 APOE ASB4 ASRGL1 B9D2 BTBD2 C2CD5 C5 CCL25 CHRNA9 COL1A1 COQ8A CPS1 CRB1 DPT DSG2 ERG28 FBXL12 GINS2 GREM2 GRID2 GYS1 HSD17B11
MAIP1 MAPKBP1 MNAT1 MVB12B SMC1A SNCA TCERG1 TRIM13

Down-regulated or lower (14):
LDAH EED DAG1 CREBL2 COL18A1 DCTN5 LOX NR0B2 ARMH3 FKBP4 BZW1 CMA1 NR0B1 DTNB
